Organism: Homo sapiens
Source: Enrichr library Sciplex Drug Perturbation Signatures 2025
Set type: genes differentially expressed after treatment with a drug or compound
Resource: https://jaspar.elixir.no/

Up-regulated or higher (500):
ABCC1, ACACA, ACBD5, ACLY, ACSL3, ACTN4, ACTR2, AFG2A, AGAP1, AGO2, AIFM1, AKAP12, AKIRIN1, AKR1B1, AKR1B10, AKR1C1, AKR1C2, AKR1C3, ALDH3A1, ALDH3B1, ALKBH5, ANKRD11, ANP32B, ANTXR1, ANXA1,
ANXA2, ANXA7, AOPEP, AP1G1, AP1S3, AP4E1, APTX, AQR, AREG, ARHGAP11B, ARID2, ARIH1, ASAP1, ASPH, ASPM, ATAD2, ATAD5, ATP1B1, ATP2A2, ATP5F1B, ATP6V0A1, B4GALT4, B4GALT5, BCCIP, BCL2L1,
BCL7A, BLVRB, BOD1L1, BRCA1, BRD4, BRI3BP, BRK1, BZW2, CADM1, CADM2, CAMKK2, CAND1, CANX, CAPN2, CAPRIN1, CARMIL1, CARNMT1, CAVIN1, CCDC12, CCDC57, CCT3, CCT4, CCT7, CCT8, CELSR1,
CENPA, CENPE, CEP20, CEP89, CERS6, CHD1, CHORDC1, CKAP2, CKAP5, CLIC4, CLIP1, CLOCK, CLSPN, CNOT4, COL4A2, COL5A2, COPS3, COTL1, COX5A, COX5B, COX6C, CSNK1A1, CSNK1G2, CXCL5, CYP24A1,
DBF4B, DCBLD1, DCBLD2, DDX52, DDX56, DEGS1, DENND1A, DENND5B, DFFA, DGKD, DHRS3, DHX29, DLGAP3, DNM1L, DNMT1, DOCK5, DPP8, DPY19L1, DSCAM, DSPP, DTL, DYNC1H1, EDN1, EGLN3, EIF2S3,
EIF3B, EIF3H, EIF3J, EIF4B, EPAS1, EPB41L4A, ERC2, ERCC1, EREG, ERGIC2, ERICH1, ERO1A, FAM120A, FAM120C, FAR1, FAT1, FBN2, FBXO42, FLNA, FLNB, FLOT1, FN1, FUS, G3BP2, GAPDH,
GCLM, GGA2, GGNBP2, GINM1, GNPDA1, GOT2, GPC1, GPHN, GPRC5A, GRAMD1B, GSR, GTF2E2, GTF2H3, GTF2I, GTPBP4, H3-3B, HACD3, HEATR1, HEATR5A, HECW1, HELLS, HERC4, HIPK3, HJURP, HMGCS1,
HMMR, HP1BP3, HSP90AA1, HSPA1A, HSPA4, HSPA8, HSPA9, HSPD1, HSPH1, ID1, IGF1R, IKBIP, IMMP2L, INTS2, IPO5, IPO7, ITGA2, JOSD1, JPT1, KCTD1, KIF14, KIF20B, KLHL27, KPNA2, KPNA4,
KPNB1, KRT18, KRT7, KRT8, LAMA5, LDHB, LDLR, LDLRAD3, LGMN, LIMCH1, LMNB1, LMNB2, LOC112694756, LOXL2, LRPPRC, LRRC41, MAP1B, MAP2K1, MAP3K8, MAP4, MAPK1, MARCHF7, MBOAT7, MCM10, MCM4,
MESD, METAP2, MGME1, MKLN1, MKNK2, MLEC, MLH1, MLKL, MLLT10, MORC4, MPG, MPRIP, MSH3, MSL2, MTHFD1L, MTHFD2, MTIF2, MTREX, MYADM, MYO10, MYO19, MYOF, NAA50, NAMPT, NAP1L1,
NASP, NAT8, NCBP1, NCOA3, NCOR2, NDUFS1, NEDD9, NMT1, NOC2L, NOL10, NOL9, NOP2, NOP58, NPAS2, NPM1, NPR2, NQO1, NR6A1, NRCAM, NRG4, NRIP1, NSFL1C, NSUN3, NT5DC3, NUDC,
NUFIP2, NUP214, NUP98, OGFOD1, ORC4, OSMR, P4HA1, PA2G4, PABPC1, PACSIN2, PARVB, PATJ, PCBD1, PCM1, PDHX, PDIA3, PDK4, PDS5A, PDXDC1, PDZD8, PFKFB3, PFN1, PHF14, PHGDH, PHPT1,
PKM, PLPP2, POLG2, POLK, POLR1A, POLR2A, PPA1, PPIA, PPIG, PPM1G, PPP1R10, PPP1R12A, PRAG1, PRDX1, PRKDC, PRMT1, PRPSAP1, PSMB5, PSMC4, PSMD1, PTCD3, PTEN, PTGES3, PTK2, PTMA,
PTPN4, PTPRJ, PTRH2, QARS1, QSER1, RAB10, RAB11FIP3, RAB33B, RABEPK, RBBP4, RBBP6, RBBP7, RBM25, RBM6, RBMS1, RCC1, RDH11, REEP3, RFWD3, RNASEH1, RND3, RNF138, RNF149, RNF19A, RNF213,
RNFT2, RNGTT, RPL19, RPL32, RPL5, RPL7A, RPL8, RPLP1, RPN2, RRP1B, RRP36, RRP7A, RSL1D1, RSL24D1, RTF2, RTN3, RUSC2, S100A10, SACK1D, SAP30BP, SCAI, SCAP, SCCPDH, SEMA3C, SERBP1,
SERPINE1, SET, SETD7, SF3A3, SF3B3, SFPQ, SIVA1, SLC11A2, SLC12A6, SLC16A1, SLC27A2, SLC2A1, SLC3A2, SLC7A1, SLC7A11, SLC7A5, SLFN5, SLIT3, SMAD2, SMAD3, SMARCA2, SMC3, SMCHD1, SMOX, SNF8,
SNRPA, SNRPB, SNRPD2, SPTBN1, SRC, SRPK1, STAT1, STIL, STK17A, STK35, STX6, SUMO2, SUPT16H, SUPT5H, SYCP2, TANC1, TARS1, TASOR2, TBC1D14, TBC1D16, TBC1D31, TBC1D5, TCAF1, TEAD1, TEP1,
TESK2, TFPI2, TGFB1, TGFB2, TGFBI, TJP1, TLE1, TLE4, TLN1, TMED4, TMEM161A, TMEM230, TMEM245, TMPO, TMSB10, TNFRSF10D, TNPO3, TNS3, TOB1, TOP2A, TP53, TPD52, TPM3, TPR, TRAP1,
TRIM33, TRIM9, TRIP11, TSLIG1, TSPO, TTC7A, TTF1, TUBA1C, TXN2, TXNRD1, U2SURP, UBA2, UBAP2L, UBE2D3, UBE2I, UBE2M, UBE2N, UBE3C, UGDH, UGGT2, UPK2, USP3, USP8, USP9X, VCL,
VCP, VIM, VRK1, WASHC4, WDR43, WDR73, WDR75, WNK1, WWC1, WWTR1, XPNPEP3, XRCC5, YME1L1, YWHAE, ZBTB38, ZC3H18, ZC3H3, ZC3H4, ZC3HAV1, ZCCHC8, ZFAND5, ZMYND8, ZNF217, ZNF367, ZRANB1

Down-regulated or lower (498):
TFCP2 LSM14A WWP1 SCAF8 C2CD5 IREB2 THSD7A TFPI PALLD PIAS1 PCNX2 TULP3 COPA AUTS2 MUC5B TRIM2 FARP1 LCOR BTBD7 SGCE MYO1D SH3KBP1 HOMER2 ZMYM2 NCOA2
KDM5A GPX2 ABHD3 ABCC2 TUBD1 ZNF652 UNC13B BASP1 ECE1 RPS18 FOXP1 SPAG9 LIMS1 OPHN1 CUX1 ITSN2 PDXK PLCH1 ADGRL2 BRAF DNAAF9 ARHGEF12 FAM222B ANKH VPS53
ZNF638 SCARB2 KRT81 NTN4 PLD5 PLPP1 POTEF PRKCE PUM2 SRRM2 ZNRF3 SLC12A2 CAMKMT ABCC4 HIPK2 HELZ SMURF2 SETBP1 NEDD4L PPARA SSH2 PPP3CA BRWD1 AKT3 TRAPPC9
DIAPH2 MAP4K3 AHI1 AHCYL2 AGR2 FAM107B CNTN1 GFPT1 MAP3K20 ROCK1 NRF1 PLCB1 ARHGAP18 PRKD3 FMNL2 METTL15 MEIS3 B4GALT1 CDC42BPA TM4SF20 HRNR ARHGEF28 STRN3 ZSWIM6 ATOSA
PHIP CACNA2D1 VPS35L NFAT5 SH3RF1 MUC5AC WWOX ATXN1 MAPK1IP1L RBM47 COX7C QKI CA12 TNFRSF10B WDFY2 JMJD1C TANGO6 PHACTR4 PLEKHH2 ANK3 VPS50 RRBP1 LTBP4 USP32 FAM168A
MLPH RORA RBM3 BSG MTUS1 FRAS1 CD63 HIF1A TET3 GPCPD1 MAST2 HCFC1 CEP126 KHDC4 HIP1 ANXA4 GLIS3 MAML3 TMEM117 AP2B1 CMSS1 TNRC6B MED13L GBE1 DENND3
SLC35G2 PICALM SYNE2 PCDH9 STIM1 OSBPL8 SP3 SLC4A7 SQSTM1 PTPRK FNBP1 MACROD2 VTI1A ATAD2B CST1 COMMD10 DMXL2 LONP2 KLF3 PCSK7 ZNF207 RPH3AL ABCC3 LYPLA1 CLDN2
PAFAH1B1 WWC2 RFX7 KDM6A SON HDAC8 ZMYM4 VCAN KLF13 EIF1 FILIP1 OSBPL9 FBXL20 BMPR1B FBXO17 PTPRF PRKCA ESYT2 POU2F1 AKAP1 FOXN3 LGR4 STX8 RAB3GAP2 HNRNPLL
RHOBTB1 APP ZCCHC7 LPGAT1 TCF7L2 NHS PRPF40B DENND4A SMIM44 SLC41A2 KYAT1 FCHSD2 RHPN2 SUCLG2 FXYD2 LGALS3BP EXT1 DENND6A PSD3 MYLK PHC3 BAZ2B CSGALNACT1 RBPJ GABRB3
CUEDC1 CYP20A1 PLCB4 KIFC3 PTPN12 NBAS SLC2A3 PDE3A CALR GMDS ELF3 TSEN2 GPD2 THRB ARHGAP24 CHD3 CACNA1D LPP FHIT RAPGEF1 GLG1 KLF5 KDM4C ZSWIM5 UBASH3B
TNPO1 ZBTB20 CCDC91 ZDHHC20 DIP2B SMOC1 RABGAP1 FGB PRPF40A FOSL2 TESC KLC1 SEMA4B SERINC5 SIK3 KDM3B RPS16 ZNF280D ATXN2 SBF2 COMMD1 WDR44 KANK1 FRY PRPF8
ARHGAP26 SDCCAG8 NPLOC4 STT3B FTL SMC6 PRKD1 SLC6A6 CUL3 CSTPP1 KMT2C MTCL2 BMP6 CAMK2D CNTNAP3 XPR1 ARHGAP21 AGO3 ZNF609 PREPL PARD3 WIPI1 POC1B DAPK1 RASAL2
EXOC4 KYNU NRG1 FNDC3B PLD3 SLC35F3 UBE4B SLC23A1 RPS14 SREBF2 MYO1E PHLPP1 LRRFIP2 RAP1GAP2 ATXN7L1 ABL1 RAD51B LRRFIP1 PLEKHA5 CDC16 AK1 COBLL1 DOCK4 CTSD ABHD12
NOVA1 SCD MIPOL1 ELL2 GALNT15 TMPRSS4 PHF21A OSBPL10 SNAP25 TCF12 TRAK1 UBE2H QTMAN PDE7A NCOR1 CP EHBP1 ZNF644 SLC39A11 SPNS1 JARID2 PDE10A ST3GAL2 USP42 TSG101
ZNF292 STXBP5 ILRUN DUSP16 BRIP1 GEN1 HERC2 ATXN3 RPL7L1 SLC39A9 MBD5 FA2H MAVS CNKSR3 ALG8 WASHC5 METTL8 BCAS3 TGOLN2 TNRC18 AP3B1 RNF43 LRMDA USP6NL EPC2
SPRED2 MTMR3 PARD3B TBL1X SCFD1 EGLN1 MCU DDI2 ERRFI1 ITGA3 FBXO11 CPLX2 ENOSF1 NEB COL4A5 BCAS1 ANAPC16 PTGES2 PIGU SMC4 ULK1 PSEN1 UTRN XIAP TTC28
INO80 PDE4D FYCO1 BABAM2 PIP4K2A BICD1 PTPRM CAPZA1 ETNK1 DNM1 SOAT1 RPS5 CCDC92 HACD2 LLGL2 TCF25 TP63 TC2N SIPA1L3 THSD4 FOXO3 ARRB1 TRPM7 PCSK5 RBPMS
ADIPOR2 CLIP2 TIMP1 SLC20A2 CFH MAN2C1 FTO MORF4L2 EFNA5 RC3H1 KCNT2 HSD17B14 SCMH1 NR5A2 PDE8A PLA2G4A CPLANE1 STAG2 SOS1 ARL15 UBE2K KMT5B EPB41L1 LMTK3 LMTK2
HSP90B1 POGZ EPS8 USP7 TACC2 RPS8 DTNB ARMH3 FIGN DKK1 RALGAPA1 CFLAR SUMF1 TANC2 SUPT6H SFTPA2 ADNP IGFBP4 KIAA0232 ZDHHC17 ZFAND6 KANSL1 TBC1D8 ST6GAL2 R3HDM1
GPATCH8 TSPAN4 SHANK2 STAT3 BIRC6 HDLBP SLC38A1 DIP2C CENPP PLEKHA7 IDH1 LARGE1 FCHO2 RBFOX3 SH3D19 PLS1 LRP10 MGLL VPS51 ZNF146 COL4A4 MTDH RNF220

Gene set: A549 ROSCOVITINE 10UM 24H
